Organism: Homo sapiens
Source: Enrichr library RummaGEO DrugPerturbations 2025
Set type: genes differentially expressed after treatment with a drug or compound
Resource: https://rummageo.com/

Down-regulated or lower (18):
BATF3, CCHCR1, EPHA2, HSF4, IL1R1, KCNT1, MAGEA3, NOMO2, ODAPH, PSMA3, SEC14L2, SLC25A12, SPMIP1, TMSB10, ULBP1, VPS52, ZNF19, ZNF513

Gene list: GSE216043 7 V 1 CISPLATIN HUMAN
Study: GSE216043
